# Alk KD mouse GSE53388 sample 2620

Organism: Mus musculus
Source: Enrichr library Gene Perturbations from GEO
Set type: genes differentially expressed after knockdown, knockout, mutation or overexpression of the named gene
Resource: http://www.ncbi.nlm.nih.gov/geo/

Up-regulated or higher (373):
1110035E04Rik, 2010320M18Rik, 2210418O10Rik, 2310034G01Rik, 4930519N06Rik, 9130004J05Rik, Abca1, Acbd7, Adam12, Adamts1, Adgre1, Adh4, Adm, AF251705, AI426330, AI607873, Aif1, Akr1b8, Alox5ap, Ampd3, Anpep, Anxa1, Anxa3, Apoc2, Apoe,
Apol9b, Arfgef3, Arg1, Arsg, Atp6v0d2, Atp6v0e2, B230117O15Rik, B3gnt5, B4galt6, BC028528, Bdh2, Bfsp2, Blvrb, Bst1, Bvht, C1qa, C1qb, C1qc, C1ra, C1rb, C3, C3ar1, C4b, C78115, C80425,
Ca6, Ca9, Camk2n2, Casp12, Cav1, Cbr2, Ccdc40, Ccl2, Ccl6, Ccl7, Ccl8, Ccnd1, Ccr8, Cd14, Cd180, Cd200r1, Cd200r4, Cd300lb, Cd300ld, Cd300lf, Cd68, Cdc42ep4, Cdr2l, Cebpa, Cfp,
Chil3, Chsy3, Cited1, Clec10a, Clec4a3, Clec4d, Clec4n, Clec7a, Cog7, Cox7a1, Cpa2, Cplane2, Cpm, Csf1r, Csf2rb2, Csrp1, Cst6, Ctnnd1, Ctsh, Ctsk, Ctsl, Ctxn1, Cxcl1, Cxcl3, Cxcl9,
Cybb, Cyp4v3, D1Ertd646e, D2Ertd173e, D2Ertd295e, D5Ertd121e, Dab2, Defa3, Dhrs3, Dmxl2, Dnai1, Dnajc12, Dnph1, Dusp14, Dusp28, Dusp3, Ear12, Ear3, Ebi3, Ecm1, Ecscr, Eps8, Extl1, F13a1, F3,
F7, Fabp4, Fabp7, Fam53b, Fblim1, Fbxo17, Fbxo32, Fcgr1, Fcgr2b, Fcgr3, Fcgr4, Fcna, Fkbp6, Flrt2, Fmn1, Fmnl2, Fnip2, Folr2, Foxc1, Gask1b, Gdf9, Ggcx, Glrb, Glrx, Gm17586,
Gm19313, GM19831, Gm46901, Gm9779, Gpat3, Gpnmb, Gpr137b, Gpr143, Gpr155, Gpr35, Gsta4, Gstm2, Gzmm, Hacd4, Haghl, Hbb-b1, Hebp1, Hesx1, Hfe, Hmox1, Hsd3b7, Htr2b, Idi2, Ifitm6, Ift70a1,
Igf1, Igf2bp2, Igsf6, Il18, Il18bp, Il1a, Il1rn, Iqcb1, Itgb5, Junos, Jup, Kbtbd7, Klra18, Klra2, Krt10, Krt80, Lair1, Lgmn, Lig4, Lipo1, Lipt1, Lmo2, LOC100038947, LOC100505173, LOC100505274,
Loxl3, Lpcat2, Lpl, Lratd1, Lrrc1, Ly96, Lyplal1, Lysmd1, Lyz2, Mafb, Mamdc2, Man1c1, Maoa, Megf10, Met, Mgmt, Mgst1, Milr1, Mir155, Mir1949, Mmp12, Mmp13, Mmp19, Mmp8, Mob2,
Morc4, Morn4, Mpeg1, Msr1, Naip6, Nbea, Ndrg2, Niban2, Npy, Nrp2, Oasl1, Oasl2, Olfml3, Olr1, P2ry6, P3h2, Pcolce, Pcsk1, Pdgfc, Pdlim4, Pdpn, Pex12, Pf4, Phlda3, Pik3r3,
Pilra, Pilrb1, Pira1, Pirb, Pla2g2e, Pla2g7, Pld4, Plekho1, Plpp3, Pls3, Pltp, Ppargc1a, Ppbp, Ppfibp2, Mbp, Procr, Prss12, Prss2, Ptgds, Ptges3l, Pmp22, Rab11fip5, Rab13, Rab20, Rab38,
Raet1a, Ralgapa2, Rbbp9, Rec114, Renbp, Rhod, Rhou, Rhox5, Rin2, Rassf4, Rnase4, Rnd1, Rnd2, Rnf128, Rnf150, Rnf217, Ryr1, S100a1, Saa3, Cd36, Sdc4, Selenom, Septin8, Serpinh1, Sestd1, Sh3pxd2b,
Sh3yl1, Shc4, Shtn1, Slamf8, Slamf9, Slc11a1, Slc18b1, Slc40a1, Slc41a2, Slc45a2, Slc6a12, Slc6a8, Slc7a7, Smim48, Snca, Spaca9, Sparc, Spsb4, Stab1, Stard8, Stfa3, Syde1, Syt4, Syt9, Tasl2,
Me1, Tex101, Tfap2a, Tfpi, Tgfbi, Thg1l, Tifa, Tifab, Timp1, Tjp1, Tlr13, Tlr7, Tmcc2, Tmem106a, Tmem17, Tmem51, Tnfaip2, Tnfrsf13b, Tnfrsf23, Tnfsf12, Tnfsf13, Tnni3, Tnnt1, Treml6, Trf,
Trgv3, Trgv4, Tspan10, Tubb3, Tyr, Ube2l6, Vgll3, Vmn2r96, Wfdc17, Zfp146, Zfp395, Zfp428, Zfp532, Zfp58, Zfp82, Zfp870, Zfp874a, Zfp935, Zfp946, Zfta, Zfyve9, Zxda

Down-regulated or lower (227):
1500002K03Rik, 1600022D10Rik, 1700003I16Rik, 1700010N08Rik, 1700025K04Rik, 1700040G22Rik, 1700049E17Rik2, 1700066C05Rik, 1700091H14Rik, 2600014E21Rik, 2610317O13Rik, 2700078F05Rik, 2700079J08Rik, 2900009J06Rik, 2900092N22Rik, 3010001F23Rik, 3110009F21Rik, 3110037L02Rik, 3930402G23Rik, 4731417B20Rik, 4921522E08Rik, 4921522P10Rik, 4922502B01Rik, 4930413F20Rik, 4930422I22Rik,
4930442G10Rik, 4930549O18Rik, 4930555F03Rik, 4930556A12Rik, 4930571B16Rik, 4930573O21Rik, 4930589P08Rik, 4933402C05Rik, 4933406F09Rik, 4933433M23Rik, 4933438K21Rik, 5031426D15Rik, 5033404E19Rik, 5330431K02Rik, 5730419F03Rik, 5830477G23Rik, 5930427L02Rik, 6430598H11Rik, 9130414P19Rik, 9230110F11Rik, 9330159M07Rik, 9430081I23Rik, 9830004L10Rik, A230065C20Rik, A830010M09Rik,
A930011G23Rik, AA407107, AA517858, Adam34, Adamtsl2, AI132709, Aknad1, AL023051, Ankub1, Ano4, Apol11b, Asb9, AU014876, AU021889, AU022229, AU022332, AU022479, AU042410, AY702103, B830004H01Rik, BC040756, BC053393, Bend7, C030014A21Rik, C76472,
C77068, C77137, C78148, C78760, C79017, C79240, C79246, C79685, C79743, C80060, C86400, Catspere2, Celf5, Cfap161, Chst1, Cplx3, Csprs, Cstdc1, Cyct, Cyp26a1, Cyp2c65, D10Ertd43e, D11Ertd506e, D15Ertd154e, D3Ertd162e,
D3Ertd547e, D4Ertd571e, D530014G21Rik, D6Ertd47e, D7Ertd495e, D7Ertd661e, D8Ertd28e, D8Ertd620e, E330013P04Rik, Eif1ad6, Elfn1, Epgn, Ereg, Erich6, Fam216b, Fbxw14, Fgf18, Foxq1, Gabra5, Galnt18, GM10047, GM10114, Gm10375, Gm10409, Gm10482,
Gm10700, Gm10791, GM11237, Gm11783, Gm12108, Gm13483, Gm1549, Gm15527, Gm17733, Gm1971, GM20213, Gm20555, Gm2192, Gm3893, Gm4354, Gm4632, Gm4787, Gm5083, Gm6225, Gm6556, Gm7582, Grik1, Gstt1, Gzma, Gzmb,
Gzmd, Gzme, Gzmf, Gzmg, Hao1, Hoxc13, Hoxc8, Hoxd10, Il10, Isl1, Jchain, Kctd16, Lix1, Lmo3, LOC100505088, LOC102633825, LOC624295, Magea5, Mansc1, Marchf11, Mir124a-1hg, Mkx, Mup7, Myl6b, Nanog,
Nckap5, Nhlh2, Nkapl, Nudt12os, Or13c7b, Or1e36-ps1, Or4e1, Or5d18, Pate6, Pax1, Ppp1r2-ps7, Pramel26, Pramel38, Prl3b1, Prol1, Ptcra, Rai2, Rnf182, Rpl7-ps8, Rtp3, Scg5, Sema4a, Sfrp2, Slc12a3, Slc23a4,
Slc45a1, Slc5a4a, Slc7a9, Smco2, Smr3a, Snord116, Sowaha, Sox8, Speer4a2, Speer4b, Speer8-ps1, Svs3a, Tex55, Timd7-ps, U90926, Ugt2b36, Ugt2b37, Vmn1r14, Vmn2r26, Vmn2r49, Vwc2l, Wt1, Zfp352, Zfp600, Zfp640,
Zglp1, Zim3

Study: GSE53388
